Organism: Rattus norvegicus
Source: Enrichr library DrugMatrix
Set type: genes differentially expressed in rat or human cells and tissues after a compound
Resource: https://ntp.niehs.nih.gov/drugmatrix/

Up-regulated or higher (409):
Aadac, Abcb11, Acaa1b, Acaa2, Acadl, Acadm, Acd, Acox1, Acsl1, Actl6a, Acy1, Adamtsl4, Adh1c, Adh4, Adh7, Adhfe1, Adi1, Adora3, Adss2, Auh, Agpat2, Aifm1, Ak2, Akr1a1, Akr1d1,
Akr7a3, Alad, Anapc11, Aox1, Apcs, Apoa2, Apoe, Arhgap11a, Atp5f1c, Atp5mc1, Atp5mc2, Atp5pb, Atp5po, Atp6ap2, Atp6v0b, Atp6v1f, Aurkb, Babam2, Bcap31, Bckdhb, Bet1, Bola1, Bzw1, C10h5orf15, C18h18orf32,
C1qbp, C4bpa, C4bpb, C7h8orf82, Cacybp, Calm2, Canx, Cavin3, Ccdc47, Ccl6, Ccna2, Cd302, Cd63, Cdca8, Cdh1, Cdk1, Cdkn2c, Cdkn3, Cenpi, Cept1, Cert1, Ces1c, Chchd3, Chmp5, Chpt1,
Ciao2a, Cib1, Cisd1, Cks1b, Cks2, Cmpk1, Cnn3, Cops4, Cox14, Cox5a, Cox7b, Creg1, Creld2, Crym, Cstb, Ctsh, Cxcl1, Cyb5a, Cycs, Cyp2c6, Cyp3a18, Cyp3a23-3a1, Cyp3a9, Cyp7a1, Dab2ip,
Dao, Dctpp1, Ddx42, Decr1, Dek, Depp1, Dnaja2, Dnajc3, Dnajc9, Dpyd, Dstn, Ebp, Ebpl, Ece1, Eci3, Ehhadh, Eif2s1, Eif2s2, Eif4g2, Ephx1, Ephx2, Fabp1, Fabp7, Fbp1, Fbxo9,
Fbxw5, Fen1, Fgfr2, Fkbp11, Fmo5, Fth1, G6pc1, Gadd45gip1, Gars1, Gclc, Gclm, Gda, Gdi2, Gk, Glod5, Glyatl2, Gpnmb, Gpsm2, Grpel1, Gsr, Gsta2, Gstm1, Gstp1, Gstt3, H2ax,
Hacl1, Hadh, Hadhb, Haus4, Hectd1, Hikeshi, Hmga2, Hmgb2, Hmgn1, Hmmr, Hmox1, Hp, Hprt1, Hsd17b2, Hsd17b6, Hspa5, Hspe1, Hypk, Idh3g, Ilk, Immt, Inmt, Insig2, Ints13, Isca2,
Isyna1, Jpt2, Jtb, Kdelr1, Kdelr2, Kifc1, Kmt5a, Lamp2, Lcat, Ldha, Ldhal1, Lgals8, Lig1, Lrpprc, Lsm5, Ltap1, Manf, Maob, Map2k5, Marchf6, Mdfic, Memo1, Mgmt, Mgst1, Mki67,
Mpst, Mrfap1, Mrpl16, Mrpl17, Mrpl18, Mrpl28, Mrpl30, Mrpl32, Mrpl9, Mrps12, Mrps23, Mrps27, Mrps31, Mrps33, Mrps35, Mrps7, Msrb1, Mtch2, Napa, Ndfip1, Ndst2, Ndufa5, Ndufaf8, Ndufb10, Ndufb8,
Nek7, Nfib, Nipsnap1, Nlgn2, Nme2, Nnt, Npm1, Nqo1, Nsun2, Nubp1, Nudt7, Orm1, Os9, Osgin1, P4hb, Pcbp1, Pck1, Pdia4, Pecr, Pemt, Pfdn5, Pgam1, Pgap6, Pgk1, Pgrmc1,
Pgrmc2, Phlda3, Plpp2, Pnrc2, Polr2g, Pon1, Pon2, Ppa1, Ppcs, Ppp1cb, Ppp1cc, Prc1, Prdx1, Prelid1, Prkar2a, Prkra, Prps1, Psma1, Psma5, Psmb10, Psmb4, Psmc1, Psmc2, Psme2, Psme4,
Psph, Rab17, Rab5if, Racgap1, Rack1, Ran, Rbbp7, Rbm8a, Rbp1, Rcl1, Retsat, Rexo2, RGD1561181, RGD1564906, RGD1565889, Rheb, Rmdn3, Rmnd1, Rpl10, Rpl10a, Rpl12, Rpl21, Rpl23, Rpl32, Rpl35a,
Rpl39, Rpl6, Rps10, Rps11, Rps15, Rps17, Rps19, Rps20, Rps3a, Rps5, Rps6, Rps8, Rpsa, Rrm1, RT1-Da, S100a4, Sc5d, Scp2, Sdf2l1, Sdhd, Sec11a, Sec11c, Selenof, Selenoh, Selenoi,
Selenow, Sephs2, Serp1, Serpina10, Serping1, Sf3b2, Shmt2, Sigmar1, Slc22a1, Slc22a18, Slc22a7, Slc25a20, Slc27a2, Slc31a1, Slc46a1, Slco1a1, Smim14, Smim8, Snrnp27, Snx24, Snx3, Sod1, Sod2, Spc24, Spc25,
Spcs3, Srsf5, Srxn1, Ssr3, Stard7, Stmn1, Stmp1, Stt3b, Sult1a1, SULT1C1, Sult1e1, Sult2a1, Sumo3, Sypl1, Tacr1, Taldo1, Tardbp, Tbce, Tfam, Timm21, Timm23, Timm8a1, Tle5, Tm4sf4, Tm9sf1,
Tmed2, Tmed7, Tmem134, Tmem14c, Tmem205, Tmem256, Tmem50a, Tmem97, Tmpo, Tmt1a, Tnf, Trir, Tsen34, Tuba1b, Tubb4b, Tubb5, Txn1, Txndc12, Ube2l6, Ufsp2, Ugdh, Ugp2, UGT1A6, Ugt2b15, Uqcc2,
Uso1, Usp14, Usp7, Vangl1, Xpo1, Ybx1, Ywhah, Zeb1, Zfp260

Down-regulated or lower (191):
A2m Abcc6 Acat1 Acly Acsl4 Acss2 Adtrp Agt Akap4 Akr1c14 Alas2 Alb Aldh3a2 Amfr Ang Apoa5 Apoc1 Arhgef19 Tat Atp5f1d Atp5mc3 Avpr1a Azgp1 Baat Banf1
Bri3 Btbd2 C1qa C1qc Ca3 Cd74 Cdc50a Cdo1 Cebpa Cela1 Cfi Cideb Clpx Clu Col18a1 Comt Cope Cops9 Cpb2 Cpn1 Csad Cth Cxxc5 Cyp1a2 Cyp2a2
Cyp2c11 Cyp2c22 Cyp2e1 Dcxr Ddc Dgat2 Dio1 Echdc1 Eef1b2 Egfr Enpp3 Ethe1 F10 Fads1 Fads2 Fasn Fcgrt Fcna Fetub Fmo1 Foxa2 Ftcd Furin G0s2 Gabarap
Gamt Gbe1 Gc Gchfr Gck Gckr Ghdc Glul Gnb1 Gnmt Grhpr Gsta3 Hao2 Hcfc1r1 Herpud1 Hnrnpk Hpn Hrg HSD3B Hsd3b7 Ibsp Icam1 Il6r Kcna2 Klf9
Kynu Lamp1 Lhpp Lipc LOC100910973 Macrod1 Mag Mat1a Mpc1 Mrps5 Msmo1 Mtarc1 Mtarc2 Mtm1 Mtor Myadm Ndufs7 Nfe2l2 Nit2 Nme3 Nr1h3 Nr1h4 Nrep Nsdhl Otc
Pabir1 Pah Pbld1 Pccb Pdia5 Pfkfb1 Pigr Pklr Plbd2 Plg Plpp3 Pmpca Pmvk Ppp1r3c Prdx4 Proc Prodh2 Prph Psma4 Pxmp2 Rarres2 Reln RGD1565157 Rnase4 Rrp7a
Sar1b Selenop Serpina3c Serpina3m Serpina3n Serpind1 Serpini2 Slc10a1 Slc25a25 Slc2a2 Slc37a4 Slc38a3 Smad5 Smpd1 Snw1 Sparc Spp2 St3gal6 Stac3 Stard10 Stat2 Tfrc Tgoln2 Tmbim6 Tmem150a
Tmem176a Tram1 Tsc22d1 Tsku Tst Ttc13 Txnip Upb1 Uqcrh Vkorc1 Vps25 Vtn Wbp2 Wfdc2 Zfand6 Zfp36l1

Gene list: Pyrogallol-1000 mg/kg in Water-Rat-Liver-1d
